Gene set: CPC006 VCAP 6H-isoliquiritigenin-10.0
Species: Homo sapiens
Database: Enrichr library LINCS L1000 Chem Pert
Set type: genes differentially expressed after treatment with a drug or compound
Resource: https://clue.io/

Up-regulated or higher (76):
ABL1, ADH5, ALDOB, AMT, AMZ2, ANK2, ANKRD12, ANO2, ARHGAP28, AZGP1P1, BATF, BSPRY, C11orf58, C2orf68, CA12, CBFA2T2, CCR3, CD4, CD81, CD93, CDC45, CDHR1, CEP97, CFAP68, CHD3,
CIB2, CLN3, CNNM3, CRYGA, CRYGC, CUL4B, DIAPH2-AS1, DICER1, DLGAP1, DNAI2, DNAJC4, DPM3, DSG2, EDA, ENTPD6, EP300, EPHA7, ERLIN1, FN1, FOXC2, GNG5, HSP90B1, HSPH1, IFNGR1, IGHM,
IL17RC, INVS, ITGB3, KANSL1L, MELK, MYLK, NAXD, NOTCH1, NREP, NTRK2, PHGDH, PLSCR4, PODNL1, PRDX6, PTK2B, PWP1, RNF34, SLC30A10, SYNGR3, TADA3, TMEM258, VAMP2, VIPAS39, VPS26C, ZNF586,
ZSCAN32

Down-regulated or lower (23):
- DPT (dermatopontin)
- FSTL3 (follistatin like 3)
- DICER1 (dicer 1, ribonuclease III)
- DTX2 (deltex E3 ubiquitin ligase 2)
- ATXN2L (ataxin 2 like)
- RADX (RPA1 related single stranded DNA binding protein, X-linked)
- CSGALNACT2 (chondroitin sulfate N-acetylgalactosaminyltransferase 2)
- ERVMER34-1 (endogenous retrovirus group MER34 member 1, envelope)
- MPP3 (MAGUK p55 scaffold protein 3)
- PLK1 (polo like kinase 1)
- LPCAT4 (lysophosphatidylcholine acyltransferase 4)
- ANXA2P2 (annexin A2 pseudogene 2)
- KLK13 (kallikrein related peptidase 13)
- IGFALS (insulin like growth factor binding protein acid labile subunit)
- HUS1 (HUS1 checkpoint clamp component)
- TP53BP1 (tumor protein p53 binding protein 1)
- INTS3 (integrator complex subunit 3)
- PPIA (peptidylprolyl isomerase A)
- CPSF7 (cleavage and polyadenylation specific factor 7)
- PPP1CA (protein phosphatase 1 catalytic subunit alpha)
- DDX47 (DEAD-box helicase 47)
- ADM (adrenomedullin)
- PMAIP1 (phorbol-12-myristate-13-acetate-induced protein 1)
